Gene set: TCF3 DEFICIENCY MOUSE GSE43224 CREEDSID GENE 298
Species: Mus musculus
Database: Enrichr library TF Perturbations Followed by Expression
Study: GSE43224
Set type: genes differentially expressed after knockdown, knockout, mutation or overexpression of the named gene
Resource: http://www.ncbi.nlm.nih.gov/geo/

Up-regulated or higher (225):
Actb, Actg1, Adgrg5, Afp, Ahr, Akna, Akr1a1, Alb, Arhgdia, Arl4c, Arpc2, Atp5f1b, Atp5f1c, Atp5f1e, Atp5mc3, Atp5mk, Atp6v0e, Atp6v1f, Atp8b4, B2m, Basp1, Bud31, Calm1, Ccnb2, Ccr6,
Cct7, Cd164, Cd34, Cd52, Cd53, Cd81, Cdk2ap1, Cdk4, Cfl1, Ciao2b, Clnk, Cmtm7, Cnn2, Cnpy2, Coro1a, Coro7, Cotl1, Cox4i1, Cox5b, Cox6a1, Cox6b1, Cox7a2, Csde1, Cstb, Ctsc,
Ctss, Cyba, Cyc1, Dctn3, Dpy30, Egln3, Elob, Emb, Emp3, F2r, Fabp5, Fau, Fcer1g, Fcgr4, Fdx1, Ffar2, Fnta, Gal, Gapdh, Gata3, Golm1, Gpx1, Gsn, Gzmb, Higd2a,
Hint1, Hmga2, Hmgn1, Homer2, Hsp90b1, Hspa1a, Hspa1b, Hspd1, Icos, Ifitm1, Ifitm2, Ifitm3, Igfbp4, Ikzf2, Il2rg, Il5, Isyna1, Itgb2, Itgb7, Itm2c, Kxd1, Laptm5, Lasp1, Ldhb, Lgals1,
Lgals3, Limd2, Lmo4, Lpar6, Lsp1, Magoh, Marcksl1, Mdh2, Mrpl22, Myadm, Myl12a, Myl12b, Myl6, Myo1g, Ndfip1, Ndufa13, Ndufa3, Ndufs6, Ndufv3, Niban1, Nme1, Nme2, Nt5c, Oaf, Oaz1,
Pafah1b3, Pdcd1, Pfn1, Pgam2, Piezo1, Pkm, Plp2, Polr2g, Polr2l, Ppdpf, Ppia, Ppib, Ppp1ca, Ppp4c, Prdx2, Prr13, Psma7, Psmb3, Psmb5, Psmb6, Psmc2, Psmc3, Psmc4, Ptma, Rac2,
Rapgef2, Rexo2, Rnf145, Rnh1, Romo1, Rpl10a, Rpl13a, Rpl19, Rpl22, Rpl23, Rpl35a, Rpl36, Rpl36al, Rpl41, Rpl9, Rplp0, Rplp1, Rps2, Rps27l, Rps6ka1, Rps6ka3, Rpsa, S100a10, S100a4, Sar1b,
Scart1, Sec11a, Sec61g, Selenop, Selenow, Selplg, Serf2, Sgk1, Sh2d1a, Shisa5, Skp1, Slc22a3, Slc25a4, Snap47, Snrpe, Snrpg, Sptssa, Srgn, St6gal1, St8sia4, Taf10, Taldo1, Tbcb, Tceal9, Tcf7,
Tcp1, Timm13, Tma7, Tmem126a, Tmsb10, Tmsb4x, Tmx1, Tox2, Lcp1, Tpi1, Tpm4, Trappc2l, Tspan31, Tspo, Ttr, Tuba1a, Tyrobp, Ubc, Uqcrc1, Uqcrq, Vcp, Vim, Ywhab, Ywhae, Zbtb16

Down-regulated or lower (291):
Trim28, Incenp, Rps23, Ammecr1l, Nup62, Lyl1, Ube2e1, Arglu1, Tspan13, Svil, Ripor1, Srsf1, Sf1, Plac8, Wdr45b, Pdgfrb, Mcm4, Arhgap11a, Cks2, Trim27, H3c3, Lck, Urod, Ets1, Acsl5,
Anp32e, Macroh2a1, Mcub, Usp1, Slco4a1, Dtymk, Sh2d5, Uaca, Hnrnpdl, Cnp, Prim1, Hgh1, Tkt, Pbk, Tipin, Crip1, Ccnd2, Morf4l2, Mthfd1, Cd3e, Nop10, Mcm6, Luc7l3, Sell, Srrm2,
Pabpc1, Cox7a2l, Cd48, Nudcd2, Cdt1, Ythdc1, Rps27a, Ampd2, Rp9, Apex1, Rpl17, Slc38a2, Larp1, Msh6, Eef1g, Dhx15, Prpsap1, Ly6e, Tuba1b, Snord47, Hsdl1, Aldh9a1, Cnn3, Cbx3, Rps5,
Nfe2, Ddx17, Aldh1b1, Dtnbp1, Hp1bp3, Armcx3, Hmgb1, Ptges3, H2ax, Rps8, Il17rb, Topbp1, Rpl27a, Thy1, Rps20, Pkp4, Nap1l1, Plekha7, Tuba4a, Sash3, Rheb, Etv6, C1qbp, Hemgn, Rps26,
Fyb1, Snhg8, Rbmxl1, Dck, Tmem131, Rbm3, Glod4, Hnrnpa0, Pdcd4, Atp1b3, Ccnl1, Dnajc7, Mzb1, Nedd4, Mki67, Impdh2, Nop56, Matr3, H2bc13, Dvl1, Gltp, Gas5, Wnk1, Qdpr, Pfas,
Emilin2, Uck2, Capza2, Snx17, Bloc1s2, Stard7, Aff3, Gzma, Eif3c, Ptbp3, Tmem176b, Dek, Fbl, Lyar, Ptger4, Ddx39b, Man2a2, Larp4b, Rps7, Elp2, Alox5ap, Rab44, Anapc5, Taf1c, Rpl26,
Adgrg3, Mpzl2, Marcks, Serinc3, Inpp5b, Ptgr1, Hmgcs1, Naf1, Rxrb, Ppic, Rpl22l1, Capn5, Psmd6, Tns3, Phgdh, Atad3a, Ybx3, Hnrnpul1, Gar1, Eef1b2, Nutf2, H4c3, Paics, Eif3e, Gas2l3,
Pcna, Idi1, Cldn2, Cdca7l, Dnmt3b, Pgk1, Xist, Rps28, Rpl7a, Rps4x, Cat, H19, Bhlhb9, Sp1, Elovl5, Rps17, Nek9, Cdk6, Rgcc, Bcl11b, Anp32b, Bach1, Nup37, Mknk2, Gbp7,
Pa2g4, Xbp1, Gng10, Rpl7, Prpf19, Ctse, Gfi1, Rsrp1, Snhg4, Tbc1d9b, Syce2, Rrs1, Mat2a, Plcg2, Lat, Mta3, Pxn, Chdh, Tsr1, Pole, Pgls, Rab38, Gyg1, Brca2, Adgrg1,
Cnbp, Stmn1, Cd3g, Rassf5, Hnrnpk, Fen1, Gnl3, Fbp1, Hirip3, Rps13, Fam117a, Klhl9, Srsf6, Gmfg, Eprs1, Rpl6, Ptpre, Lbr, Smarcd2, Smc4, Eif3f, Rpl13, Camkk2, Atp13a2, Cdca8,
Cct5, Sh3bgrl, Dtx3l, Rpl38, Msi2, Snhg6, Chsy1, Eeig2, Rabgap1l, Sstr2, Notch1, Rbbp7, Lta4h, Rps29, Nup85, Fam78a, Amd1, Rnps1, Hnrnpa3, Gcsh, Rpl11, Fth1, Zbtb18, Dock10, Mcm7,
Smyd2, Hnrnpr, Rpl21, Kcnn4, Zc3hav1l, Odc1, Rps25, Hnrnpa2b1, Rpl23a, Srsf7, Dnmt1, Hsp90aa1, Myb, Atp6v0c, Dnajb1, Ezr
